9hr imipramine
Rattus norvegicus, Enrichr library TG GATES 2020

Set type: genes differentially expressed in rat or human cells and tissues after a compound
Resource: https://toxico.nibiohn.go.jp/english/

Genes (100):
TMEM170, Dio1, Cdc25b, Ncoa6, Ugt2b1, Tbccd1, Prlr, LOC102555400, Smim1, Zfp451, Rxrg, Fmo1, Herc3, Fxyd2, Cyp4a1, LOC100912041, Myo5c, Bcl3, Ppp2r5c, Cux2, Gcnt2, Idi1, Rbm39, Ccnd1, Bfar,
Dhx58, Afmid, Ces1c, LOC100910424, Klhl7, Trim24, Sulf2, Sall1, Edil3, Pabpc1l2a, Ppp2r1b, Pak1ip1, Hamp, Mkrn1, Cdc50b, C3h9orf50, Golt1a, Fzd4, Cpb1, Bnip3l, Pxylp1, Ugcg, Nceh1, Etfrf1, Gch1,
Myo5b, Prkag2, Isyna1, Eml4, Cirbp, Irx1, Ube2o, Stbd1, Nfix, Chmp4c, Poc1b, Ahsp, Ing3, Brd2, Lrp12, Polr1f, Ier3, Ooep, B3galt6, Igf2bp3, Alas2, Acvr1, Vav2, Srpk2, Ap1s3,
Cish, Pctp, Chmp1b, Gas5, Bpgm, Cdkn2aip, Lmnb1, Hexim1, CRXOS, Fundc2, Ybx3, Cyp2j3, E2f2, Fhl2, LOC102546810, Gpnmb, Pspc1, Ncoa1, Ccar1, LOC100912093, Arhgef3, Cyp26b1, Rnf123, Icam1, Cacna1a
